# Genes Up-Regulated In Expression In Quadriceps Muscle Of HSALR 41 Myotonic Dystrophy Mice (MOE430B Array) GSE14691

Organism: Homo sapiens
Source: Enrichr library HDSigDB Human 2021
Set type: gene signatures collected for Huntington's disease research
Resource: https://www.hdinhd.org/

Genes (64):
EMC1, MPZL3, IFT122, KATNAL2, AHNAK2, NTAQ1, NAA25, D2HGDH, CNKSR1, KLHL23, MROH2A, MLLT3, RTN4, NCS1, LRRCC1, GOLM2, TPBGL, MYO1A, SCTR, KCNQ5, SYNE1, CTNNA3, ATRNL1, ATP2C1, CCNY,
LRTM2, SNX13, PODXL2, OSBPL3, SPIRE1, EID2, SHISA4, GBF1, NTF4, TTC7A, MLEC, MSI2, LARS2, GADL1, MBNL1, CPEB2, MAP3K20, CILP, CTXN3, ARHGAP44, TCEAL7, UBE2Q2, NCEH1, ZYG11B, BTBD8,
SMCO1, KLHL41, TULP4, EEF2K, LRP2BP, RMND5A, GPER1, EDA2R, LTN1, FAM171B, MYO5A, TFDP2, CPD, FBXL16

Study: GSE14691
